Organism: Homo sapiens
Source: Enrichr library LINCS L1000 Chem Pert Consensus Sigs
Set type: genes differentially expressed after treatment with a drug or compound
Resource: https://maayanlab.cloud/sigcom-lincs/#/Download

Up-regulated or higher (247):
AAMDC, ABCB1, ABLIM1, ACAT2, ACOT7, ACOT9, ADAR, ADCY2, ADGRA3, ADGRL2, AGPAT5, AHNAK2, AKR7A2, ANOS1, ANXA3, ANXA5, ARL4A, ARMCX1, ARMCX2, ATP8A1, BBOX1, BEX1, BTG3, CACNA2D3, CALML5,
CAMKK2, CAPN3, CAPN6, CAPRIN2, CARD10, CAVIN3, CCN1, CCN2, CD93, CDC42EP3, CDK5RAP3, CHD1L, CHFR, CHGA, CHGB, CIAPIN1, CLDN10, CPE, CRABP2, CSF2RB, CSNK1A1, CSRP2, CTSV, CTSZ, CX3CL1,
CXCL14, DBH, DDAH1, DDB2, DDX3Y, DEFB1, DEPTOR, DKK4, DLC1, DNM1L, DPP4, DUSP7, E2F2, EDNRA, EFHD1, EIF1AY, ELF5, EMX2, ENTPD4, ESR1, ETNK1, ETNPPL, FGFR3, FXR1, FXYD6,
G0S2, GAD1, GAL, GAMT, GAS6, GATM, GLO1, GOLGA8H, GPER1, GPX7, GSTA4, GSTM3, GSTP1, GUCY1A1, GUCY1B1, HERC5, HLA-DPA1, HMG20B, HMGCS1, HMGN3, HOXD1, HSD17B12, HSPA2, HSPA4L, IARS2,
ICAM2, ID4, IFI27, IFI44, IFI44L, IFIH1, IFIT1, IFIT3, IFRD2, IMPA2, INA, IRF9, ITPKB, KCNN2, KDM5D, KRAS, KRT1, KRT16, KRT5, KRT6B, LAMP2, LAMP3, LAMP5, LGALS1, LGR4,
LIG1, MAMLD1, MAN2C1, MARCKS, MATN2, MDFIC, MEIS2, MFAP2, MFAP3L, MICAL1, MRPS16, MRPS2, MX1, MYL6B, NAV3, NDUFS2, NDUFV1, NEFH, NEFM, NELL1, NETO2, NME4, NPR3, NPY, NR1H2,
NR4A1, NSF, NSG1, NUP107, NXN, OAS2, OSBPL1A, P4HTM, PBX3, PCCB, PCLO, PDLIM4, PEG10, PELI1, PENK, PFKM, PIGB, PILRB, PITRM1, PLA1A, PLD3, PLEKHM1, PLXNC1, PPP1R3C, PRDX4,
PTGER4, PTP4A3, PTPRN2, QDPR, QPCT, RAB32, RAP1GDS1, RAPGEF2, RASIP1, RGS2, RGS4, RGS5, RIMBP2, RIMS2, ROBO1, RORA, RPL10, RPS4Y1, RSAD1, RSAD2, RTL8C, RXYLT1, SCG2, SCGB1D2, SCGB2A1,
SCO2, SERPINI1, SFRP1, SGPL1, SHLD2, SLC5A1, SLC9A6, SLITRK5, SNAP25, SNRNP25, SNX7, SPART, SPATS2L, SPRR1A, SQLE, STK10, STUB1, SUSD4, SYCP2, TAF10, TBC1D12, TBC1D9, TEX30, THSD7A, TIMM22,
TJP2, TKTL1, TOM1L1, TRIM22, TRIM29, TSPYL5, TTC39A, TUBB2A, TUBB6, TUSC3, TWIST1, TYMP, UBAC1, UPP1, USP25, USP9Y, VCL, VLDLR, VPS51, WASHC4, ZNF185, ZWILCH

Down-regulated or lower (246):
PRKAR2B, CDS2, ITK, SYBU, CP, PTGES, PRDX1, PLAAT4, TCL1A, EIF2S3, IRS2, ALOX5AP, RIPK4, CYP26B1, POLR1D, CST7, MPO, MS4A1, CXCL1, FYB1, B4GALT1, SPOCK2, MT1F, DSTN, FOXF2,
NPIPB3, LUM, NMU, CXCL5, NDRG3, MMP14, SPTSSA, PLA2G2A, RAMP1, ISLR, DMBT1, RAD23B, ANKRD10, CLEC5A, GYPC, NLRP2, ALOX5, TBL1XR1, LCK, IL32, RHOH, CCNB1, AK4, MSMB, HBB,
ATP8B1, SERINC5, ADH1B, HNRNPA0, DLD, TNFAIP3, TMPRSS2, GPRC5A, CALR, SELENOP, LEF1, CTSB, FGB, AKR1C1, PTP4A1, NRN1, CASP2, MALL, ABCC3, FCMR, LIMCH1, RAB20, SCAMP1, CD9, SNX5,
CITED2, EFNA1, MMP1, NEUROD1, TSPAN13, ACAA1, KYNU, NUTF2, MPHOSPH8, FBXO11, INAVA, POU2AF1, SERPING1, CD151, C1RL, ZMYND8, FABP7, SLC39A8, TMEM243, TXNRD1, CAV1, TSC22D3, LYZ, RARRES2, DCBLD2,
EREG, FGG, SOD2, NAMPT, NQO1, LPXN, ADORA2B, CFI, FN1, CD3D, CRK, PCNA, MXRA5, ZNF91, TPM4, MMP9, FAP, TRAM1, CFB, CXCL8, LMOD1, C1S, SRD5A1, MAVS, SCNN1A,
THBS2, IFITM1, HK2, MLPH, PTPRA, FBLN1, HILPDA, FUCA1, SSR3, ZNF264, PTCH1, C3, CYP4B1, ITM2A, FOXO1, LCN2, SPARCL1, RIN2, AKR1C2, PDE9A, EPB41L1, G6PD, GZMA, TFPI, DNAJC7,
LBH, SNRPB2, TOB2, GSR, TALDO1, AKR1B10, IGF2BP3, RARRES1, TSC22D1, KLRB1, SAP30, RNF125, EAPP, PDAP1, C1R, IGFBP5, SLC4A4, NNMT, MAN1C1, RRBP1, CHAC1, CYBB, ERBIN, BIK, IL24,
TCF7, ALDH1A3, CTNNB1, RBM47, APMAP, TSPAN1, NUCB2, ARRB2, JCHAIN, METRN, SYNE2, IGLL1, IL7R, CXCL13, GLUL, ETHE1, LMNB1, TFRC, LTF, HIRA, RGCC, SCD5, MFGE8, CLDN7, S100P,
ZBTB16, GPX2, ZNF160, TRAF4, GZMK, ERAP2, COL6A1, PLCB1, SLPI, TRIM16, SLC12A8, AKR1C3, DNASE2, MET, CRISPLD2, DHFR, CEMIP, PTPRCAP, EIF5A, ELF3, MT1M, CEACAM7, TRAPPC3, HNRNPL, CFH,
MAX, FCGBP, TMEM230, KRT18, KRT19, TSPAN8, CAMK2N1, MMP7, CASP10, S100A9, GALNT12, EPCAM, CNR1, NOP56, ALDH3A1, CFD, SMC1A, DHRS3, MUC4, EPHX1, BLVRB

Set: 1-NITROPYRENE
